Organism: Homo sapiens
Source: PTMsigDB
Category: sites that change under a treatment, curated by PhosphoSitePlus

Proteins with sites that go up (3):
- DCK (deoxycytidine kinase): S74 up; PMID 16361699, 17350163
- MAPK1 (mitogen-activated protein kinase 1): T185 up; Y187 up; PMID 16840783, 19326083
- MAPK3 (mitogen-activated protein kinase 3): T202 up; Y204 up; PMID 16840783, 19326083

Signature: GENISTEIN
